Gene set: Vandetanib_HepG2/C3A
Species: Homo sapiens
Database: Harmonizome dataset Tahoe Therapeutics Tahoe 100M Perturbation Atlas
Description: Vandetanib perturbation in HepG2/C3A cell line (Tahoe Therapeutics)
Set type: drug perturbation
Association: gene-drug perturbation associations by differential expression of gene following drug perturbation
Measurement: gene expression by RNA-seq

Increased expression (100):
ERRFI1 SERPINE1 ENO1 P4HA1 FNDC3B PLOD2 HSP90AB1 AKAP12 HSP90B1 SLC38A2 CPE MDM2 NPM1 SPTBN1 FBF1 INSIG2 TFPI FMNL2 AHSG MAN1A1 EML4 PLIN2 ITGA2 GBE1 CCL20
SPDYA TBC1D8 DDIT4 HNRNPA1 WDR45B HSPD1 KIF1B TNFAIP3 RALGAPA2 BNIP3L CANX CALR QKI NGLY1 KDM7A SLC2A3 WNK1 APLP2 ACSL4 RNF19A ARFGEF3 AFDN ID2 GAPDH ATP1B1
EEF1A1 ERO1A STRN3 TF DSCAM KTN1 ITGA6 FHIP1A PEG3 PERP ZNF292 MACF1 SET ROBO1 KPNB1 ITIH2 KDM3A NFAT5 MXI1 RAB6A ADGRG6 VPS54 NBR1 DARS1 MATR3
ARRDC3 TCF7L2 PLEKHA1 ASPH ESYT2 PKM VPS13A MBNL3 PDIA6 BBX UACA ADAM17 ITPR2 WAC MAP4K4 CCNL1 PPP2R2A TXNIP ACSL3 SESTD1 ELL2 OGA LPGAT1 LDHA TNIP1

Decreased expression (100):
TIMP1, SERPINA3, GPC6, NKD1, IGFBP1, DNAH17, RPLP1, RPS19, ANKRD1, GPAM, RPL35A, SNTB1, PARD3, LRMDA, RRBP1, VCL, BCL2L1, FARP1, TMSB10, NRIP1, MRTFA, ZFHX3, PTCHD4, ZNF644, CHD6,
C3, DDX5, ZFAND3, RPL37A, RNF213, ZEB1, LMO7, DLC1, FRMD5, ITGAV, LUC7L3, SLC6A14, LMCD1, RAB7A, RPL36, EHBP1, SRGAP1, RPL18, RPL12, RBM39, RPL34, TULP4, STAT1, TPM1, RPS17,
ANKRD12, TGFBI, ACSS3, CADM1, PRRC2B, GNB1, RPL5, ZBTB20, SLC7A1, CLEC16A, RPL37, TCF12, PTPRM, DHRS3, BMPR2, SKI, LMNA, TNFRSF21, CFB, RPL38, UBASH3B, APOB, ENAH, SYN3, RPL9,
A2M, RPL30, ISG15, ABTB3, RASA2, EGR1, RBP4, SLC20A2, FAF2, RPS12, RPL35, NPAS2, DCBLD2, ACYP2, TRPC4AP, RPL19, LRRTM4, GNAS, SCN9A, ATRX, KRT18, SIPA1L1, FAT1, BCAS3, BPTF
